Organism: Mus musculus (genes given as human orthologs)
Source: Harmonizome dataset SILAC Phosphoproteomics Signatures of Differentially Phosphorylated Proteins for Gene Perturbations
Set type: gene perturbation
Association: protein-gene associations by differential phosphorylation of protein following genetic perturbation of cells
Measurement: protein phosphorylation by SILAC

Increased phosphorylation (43):
SH3PXD2A, ITSN2, EPHB3, DENND2B, EPHA4, GSK3B, OPHN1, TGFB1I1, TNK2, DOK1, NECTIN2, CTNND1, GIT2, ANKS1A, DDR2, FGFR1, PDGFRB, PTPN11, EGFR, MEGF10, MAP2K7, GJA1, PTK2, FER, RIN1,
PARD3, MAPK3, ARHGAP12, MAPK14, NEDD9, ARHGAP35, MAPK1, SHC1, KIRREL1, PXN, FRS2, PEAK1, ZDHHC8, TJP1, CTTN, TNS1, LPP, UNC5B

Decreased phosphorylation (9):
- AXL (AXL receptor tyrosine kinase)
- EFNB2 (ephrin B2)
- EPHB2 (EPH receptor B2)
- EPHB4 (EPH receptor B4)
- GAB1 (GRB2 associated binding protein 1)
- LDLR (low density lipoprotein receptor)
- PDGFA (platelet derived growth factor subunit A)
- PIK3R1 (phosphoinositide-3-kinase regulatory subunit 1)
- TNS2 (tensin 2)

Set: starvation_PTP1B_KO vs wt_MEF (Mouse) [18515860]
Study: PMID:18515860
